Organism: Homo sapiens
Source: Enrichr library LINCS L1000 Chem Pert
Set type: genes differentially expressed after treatment with a drug or compound
Resource: https://clue.io/

Up-regulated or higher (41):
ADH5, AKT1, ALDH1L1, AOX1, ASRGL1, BEX4, BRD3OS, BTF3P11, CACNB2, CBLL1, CDH3, CDHR1, CDKN2D, CEP97, CREBBP, CTF1, DBI, DCAF10, DDX4, DYNC1LI2, DYRK1B, ERLIN1, GNAT1, GUF1, HTR5A,
KDR, LMO4, MLEC, MVB12B, NR0B1, NR0B2, NUDT21, OXA1L, PPFIBP1, RB1, RBM15B, REEP5, RPAP1, RRP8, SLC27A3, WASHC3

Down-regulated or lower (36):
H4C4, ABCF2, FBXL12, CORO1A, ADCK2, TCERG1, ATXN3, CDK10, ZSCAN2, ZMYM2, MYO1F, GNA11, PIGB, SMNDC1, CEP85, MEST, ESYT1, ANGEL2, GNAS, RUVBL1, ZSWIM1, CHD8, ETAA1, ZSCAN18, SLC14A2,
CHRNA4, TMCO1, FLAD1, ZSCAN5A, TGFBR2, CEACAM5, CCL19, NFATC4, BMP10, DHRS2, CRYAB

Gene list: CPC016 NPC 24H-wiskostatin-10.0
